# Increased resistance to virus in A-549, Virus: Influenza A virus (A/Viet Nam/1203/2004(H5N1)) 5 MOI

Organism: Homo sapiens
Source: BioGRID ORCS
Library: GECKO v2 (CRISPRn, knockout, Cas9)
Format: Pool, positive selection
Genes scored: 510
Analysis: MaGeCK
Hit criterion: Score.2 (p-Value) < 0.05
Study: Han J (2018), PMID 29642015

Phenotypic readout: cell proliferation|cells were exposed to 5 rounds of infection with recovery time between rounds

Hits (500):
SLC35A1, ATP6V0C, VMA21, VPS8, ATP6V1H, ATP6V1B2, VMA12, SLC35A2, WDR7, FAM131B, GDF11, ALG3, CCN2, CASQ2, PRKN, ATF3, IRX3, JAG1, ACTL7A, IL3, ORMDL2, POLR1B, MMGT1, PRICKLE3, HS3ST6,
YPEL2, TBCA, USH1G, POLM, MIR502, C2CD4C, TRIM23, LCE4A, H4C7, MCF2L, DIP2C, MIR4709, KCNH7, PIGN, ACADSB, PAK6, PLEK, FAM170B, BMX, CXCL5, EMP2, RPL41, OR2T1, MIR7849, GRAMD2A,
CRHR1, TMEM235, KRTAP6-3, KLHDC7B, USP17L10, GADD45A, PRR7, AJAP1, MINK1, SLC15A4, FOXI2, MIR6726, ATP6V0A1, PRKG1, C6orf15, HTR2C, HARS2, IFNL4, CCT6B, LEMD2, C8orf33, NXT2, PLBD2, COX5A, TMTC4,
UPF3B, EDF1, TMEM71, TSSK1B, COL27A1, ZNF875, PARP10, IFIT1, MIR4306, MAPK8, LY86, MICOS13, LAIR2, SOCS3, CRYZL1, DHX38, CREB3L1, CIC, HADH, MIR3064, TBC1D1, LRIT1, SHC3, BTRC, ZNF445,
S1PR5, ALG5, A4GALT, IQCF5, PRR9, MIGA1, CCDC169, MIR3148, GTF2A1L, GNE, NKAIN1, JAK2, TM2D3, LIG3, PCLAF, CDKL1, KCNK5, MIR609, ATP6AP2, MIR1539, TUBAL3, FAM167A, SAA2-SAA4, UPK3BL1, TRIM35,
TMF1, GABBR1, PSMG2, EZH1, DPM2, BCL6, OR5AU1, PIAS3, ADAMTS2, OR51B6, H4C8, TMEM176A, TRPV3, USB1, CYB561A3, UBE2J2, MIR376A1, GANAB, FBXO31, MIR4420, LHFPL1, BCL2A1, FURIN, ITGA11, ZNF510,
OR2J3, OR4K13, ATP6V0B, FOXO3, JDP2, TPCN1, CGA, PPP1R12C, MIR5190, MT1M, SDCCAG8, FAM185A, IQCB1, FOLR1, IL13, EIF2AK2, CMAS, FCHSD2, G3BP2, KPNA7, RBMS1, SLFNL1, ERP29, PRR5L, MIR4265,
GTF2H2C_2, ATP6V1G1, FHIT, DEFB127, CHD8, CPS1, ATG101, ALDH8A1, ARAP1, PAK1, ATF1, CCDC51, OR2T2, OTUD1, ASTE1, PHLDA2, SNX21, MSX1, INSIG1, DNAAF3, KCNB2, POLDIP2, MIR505, PAK4, FLRT2,
MACF1, KIAA1328, DTD1, S100Z, UBXN7, DOK5, CCDC157, KLHDC7A, TBC1D28, MIR587, PZP, PLPPR2, STXBP4, ZKSCAN3, CCDC92, TMPRSS11F, ATP6AP1, GALNT17, PLAC8L1, SLC9B2, CHSY1, TRIM77, MIR4526, OR9K2, MIR4268,
XKR8, RGS13, TAS2R9, DUSP10, VPS11, EMC6, ZNF616, GLRA3, FASTKD2, AACS, OR6M1, NSUN3, AGFG2, TMED9, WDR54, HAPSTR1, EXOC4, OCIAD2, PNPLA8, CD81, OR2A5, MIR4325, REXO2, B3GAT1, TSFM,
ROGDI, LCE3A, DNAJC16, MIR432, STX1B, MIR557, LLPH, POLD4, MIR197, CD8B, DCUN1D4, KISS1, KLC4, MAPK1IP1L, ZNF280B, MIRLET7F1, ZNF8, OR8D2, ZNF417, KHDRBS1, MATCAP1, FHDC1, NFE2L3, NOMO3, ASPHD1,
MIR1255B2, CEP350, ZNF667, FAM216A, HSDL2, GP1BB, OPALIN, RIPOR3, MIEF2, HACD4, PGAM2, GRM8, PCP4, MRPL16, ZNF334, CHKA, GRID2IP, SLC25A27, FER, VWA8, COMMD7, GLIPR1, RASGEF1B, RPUSD1, ZNF23,
CAV1, DNAJB7, C4orf17, PDE1B, PCDHB3, CARF, RAB26, DUSP12, ONECUT2, ZNF705B, YTHDF2, MIR3689A, IER2, KRTAP1-4, CPA6, HSD11B1L, MIR4753, MBD3L1, MIR3120, EMX1, H2BC4, PTAR1, SUPT20H, CMC4, RABGGTA,
USP46, FMNL3, PIWIL3, TAF1A, CS, PSG11, CXCL2, COMMD6, HSPA1L, BNIP3L, OR9I1, MMP24, IGSF5, FST, TNRC6B, CDHR2, H4C1, TSPAN7, RAMAC, CDK20, MIR4487, B4GALNT4, DIS3L, ADGRD1, HNF1A,
THYN1, PRKCZ, TANK, MIPEP, FOXK1, DRC9, OR14C36, SMIM18, NOMO1, NOMO2, MSANTD4, MAPK1, CBX6, DEFB128, KRAS, ADCY1, PLEKHB1, VAV3, NAA35, BORA, ZNF287, S100A10, MND1, PPP1R14B, ABL2,
PDGFC, RECQL4, COL15A1, VMA22, MSL2, BICC1, PRDM11, IGF2BP1, KCNV1, TMEM18, TSPAN16, PRAC1, MIR581, APOB, NPDC1, BNC2, MIR4509-1, MIR4509-3, MCRIP1, LRRC8A, NEUROD2, LZIC, ARMC2, APTX, UNC50,
PROKR2, ZG16B, TRIM49, IQUB, CLK3, SEPTIN6, SHISA2, MIR1538, CD226, CLEC14A, KLHL10, NCBP3, PLIN4, LOX, RIT2, EBF3, APOBR, BLM, KLHL8, S100A2, FRMPD1, MED12, POC1A, MED23, RNF10,
C16orf86, NKAPL, PSMB9, SPATA31A3, SNCB, MIR623, LEPROTL1, DOCK8, AHSA1, DNAH2, PACSIN1, KANK1, PLPBP, RBM47, PKD1L3, EP400, C1QTNF9B, LYPLA2, MIR654, DCAF8, PTPRR, CSGALNACT2, MIR4685, FAM217A, MIR155,
MIR100, PRAMEF16, CCL3L1, CCL3L3, THEM4, MIR4425, DNASE1L3, HERC6, ZFYVE27, LGI3, ABCG1, SQOR, OSBPL10, MIR3131, SIRT6, SFMBT1, ZNF812P, BCL9L, ESRP1, PPIC, MIR370, SLC1A7, MIR214, SDR39U1, ATP7B,
AFG2B, ALK, ZFAND2B, MAGEF1, PRY, PRY2, NUDT16, MIR548AG2, F7, MIR138-1, SACK1G, JTB, MIR6512, LEMD1, MIR3130-1, MIR3130-2, RBM44, GOLGB1, LRFN4, MIR3975, MIR5011, OR2T8, STAT3, UQCR11, MIR7854

Cells: A-549 (Lung Cancer Cell Line)
Setup: Virus Exposure, 10 Days, Virus: Influenza A virus (A/Viet Nam/1203/2004(H5N1)) 5 MOI
Phenotype: response to virus
